Organism: Homo sapiens
Source: Enrichr library LINCS L1000 Chem Pert
Set type: genes differentially expressed after treatment with a drug or compound
Resource: https://clue.io/

Up-regulated or higher (110):
ABHD2, ABI2, ADH5, AFF1, AKAP8L, ANGEL2, ANKRD12, AP3S2, APOOL, ARG2, ARHGAP35, ASPN, ASRGL1, ATP2B2, ATP5MG, ATP6V0A1, AURKA, BABAM2, BARX1, BRD3OS, BSPRY, BTBD3, BTD, BTF3P11, C5,
CACFD1, CAPG, CBLB, CCDC144A, CCL25, CD81, CDKN1B, CEP135, CEP76, CILP, COPS7A, COX7A2, COX7B, CRYGC, DAP, DEFB1, DICER1, DKFZP434A062, DLGAP4, DMAC2, EI24, ELK4, EN1, ENDOU, ENTREP3,
ETHE1, ETV2, FBXO9, FOXC2, GAPDH, GJB3, GRIK1, HINT1, HMOX1, HSP90B1, HSPG2, HSPH1, IGHM, IL17RC, IVD, JMJD7, KATNA1, KCNMA1, LGALS8, MARS1, MEAK7, MELK, MNAT1, NPY, NREP,
NRIP2, NRIP3, ODR4, P4HA2, PCNA, PGAM1, PHGDH, PKLR, PLS1, PLSCR2, PTK2B, RAD50, RBM15B, RETREG2, RFC5, RFPL2, RIMS2, RITA1, RRAGA, SLC29A1, SPPL2B, SYT11, TADA3, TAF4, TBC1D1,
TBX10, TJAP1, UBE2C, UBQLN2, UTP25, VIPAS39, WASHC3, ZNF10, ZNF329, ZNF586

Down-regulated or lower (63):
- AHCYL2 (adenosylhomocysteinase like 2)
- ALPL (alkaline phosphatase, biomineralization associated)
- ARHGAP28 (Rho GTPase activating protein 28)
- ARHGAP33 (Rho GTPase activating protein 33)
- ARID5B (AT-rich interaction domain 5B)
- ARL4C (ARF like GTPase 4C)
- ATF1 (activating transcription factor 1)
- ATP2B1 (ATPase plasma membrane Ca2+ transporting 1)
- ATXN2L (ataxin 2 like)
- AURKA (aurora kinase A)
- B4GALT7 (beta-1,4-galactosyltransferase 7)
- BAD (BCL2 associated agonist of cell death)
- BAHCC1 (BAH domain and coiled-coil containing 1)
- BICD1 (BICD cargo adaptor 1)
- BMP10 (bone morphogenetic protein 10)
- C1orf35 (chromosome 1 open reading frame 35)
- C2 (complement C2)
- CEP164 (centrosomal protein 164)
- CHD8 (chromodomain helicase DNA binding protein 8)
- CHL1 (cell adhesion molecule L1 like)
- CLDN7 (claudin 7)
- CLINT1 (clathrin interactor 1)
- COL11A1 (collagen type XI alpha 1 chain)
- CTAG2 (cancer/testis antigen 2)
- DECR1 (2,4-dienoyl-CoA reductase 1)
- DLEC1 (DLEC1 cilia and flagella associated protein)
- DPF2 (double PHD fingers 2)
- DRAM1 (DNA damage regulated autophagy modulator 1)
- EIF4A1 (eukaryotic translation initiation factor 4A1)
- ENOPH1 (enolase-phosphatase 1)
- EPB41L2 (erythrocyte membrane protein band 4.1 like 2)
- ETF1 (eukaryotic translation termination factor 1)
- FKBP4 (FKBP prolyl isomerase 4)
- GOLPH3 (golgi phosphoprotein 3)
- GPC4 (glypican 4)
- GRB10 (growth factor receptor bound protein 10)
- H4C4 (H4 clustered histone 4)
- HBB (hemoglobin subunit beta)
- HCN2 (hyperpolarization activated cyclic nucleotide gated potassium and sodium channel 2)
- HDGFL3 (HDGF like 3)
- HNRNPH3 (heterogeneous nuclear ribonucleoprotein H3)
- ID3 (inhibitor of DNA binding 3)
- ID4 (inhibitor of DNA binding 4)
- IGFALS (insulin like growth factor binding protein acid labile subunit)
- IREB2 (iron responsive element binding protein 2)
- JADE2 (jade family PHD finger 2)
- KIR3DL1 (killer cell immunoglobulin like receptor, three Ig domains and long cytoplasmic tail 1)
- MBOAT7 (membrane bound acylglycerophosphatidylinositol O-acyltransferase MBOAT7)
- MFSD1 (major facilitator superfamily domain containing 1)
- NRTN (neurturin)
- PAFAH1B3 (platelet activating factor acetylhydrolase 1b catalytic subunit 3)
- PAX8 (paired box 8)
- PHAF1 (phagophore assembly factor 1)
- PIK3R4 (phosphoinositide-3-kinase regulatory subunit 4)
- PRR5 (proline rich 5)
- RADX (RPA1 related single stranded DNA binding protein, X-linked)
- RPP38 (ribonuclease P/MRP subunit p38)
- RUVBL1 (RuvB like AAA ATPase 1)
- SH3BP5 (SH3 domain binding protein 5)
- SNHG20 (small nucleolar RNA host gene 20)
- SPAG7 (sperm associated antigen 7)
- TPI1 (triosephosphate isomerase 1)
- XBP1 (X-box binding protein 1)

Set: CPC006 MDST8 6H-piplartine-10.0
